Gene set: CPC006 PC3 6H-rottlerin ncgc00025228-11-9.68
Species: Homo sapiens
Database: Enrichr library LINCS L1000 Chem Pert
Set type: genes differentially expressed after treatment with a drug or compound
Resource: https://clue.io/

Up-regulated or higher (64):
ADAM10, ADCY2, ADH5, AGO2, ANP32A, AOPEP, AP2S1, APOE, ARHGAP28, ASRGL1, ATF1, ATP1A1, ATP6V1E1, BCKDK, BTF3P11, C2CD5, CA14, CCL25, CD40, CDH3, CDHR1, CEP72, CEP76, COL8A2, CORIN,
CPD, CRIM1, CRLF2, CROCC, CYP2J2, DBH, DCAF10, DIPK2B, DLEC1, DLGAP4, DYNC2LI1, EMC7, EPOR, ERLIN1, GDI2, GRID2, GZMA, HNRNPH3, HSPH1, IRS4, ITGA4, JUN, MAIP1, MELK, MNAT1,
NOS3, OR2B2, PAX4, PHKB, PLCE1, PTK2B, RBM15B, SLC27A3, SMNDC1, SNCA, TAF6, UBE2C, UBQLN2, URI1

Down-regulated or lower (34):
HAVCR1 APIP CHL1 MAPKAPK2 RECK H2BC8 CCHCR1 NTRK2 CCND1 ANKRD2 ASPN GUF1 CD4 CALU KCNJ16 KIF3B DDX3X CAPRIN1 BRD3OS NPR2 MARS1 OTUB1 KCNK7 DTNA ADAMTS7
DENR ESR1 HNRNPL CDC14B TP53BP1 TRAPPC6A CDC42BPA ENPP1 NUS1P3
